# Isoxsuprine

Organism: Homo sapiens
Source: Enrichr library LINCS L1000 Chem Pert Consensus Sigs
Set type: genes differentially expressed after treatment with a drug or compound
Resource: https://maayanlab.cloud/sigcom-lincs/#/Download

Up-regulated or higher (244):
CORO1A, RNF130, SCGB1A1, PRRC2C, ZNF232, ZNF202, JAM3, LPCAT1, COQ8A, BGN, MAT2A, IDO1, APOBEC3G, CPT1A, TSPAN13, ARCN1, FEN1, AKR1C2, NR2F2, VLDLR, SDF2L1, LAIR1, CSRP2, GSTA1, KCNS3,
SNRPF, NKX3-1, PTPRD, ZW10, RARRES2, GSTT1, CXCL2, MCM5, CHD7, C4BPA, NCAPD3, UCHL1, CASP4, HSPA6, ORMDL2, U2AF1, TCTA, MRTO4, MEIS1, MT1M, ADGRG2, C3, CYBA, CADM1, FBLN5,
NR2F6, CES1, THYN1, MAPKBP1, BIN1, ALDH1A3, CNPY3, NCAM1, ODC1, IGF1, PLAAT3, ALOX5AP, PGD, ATP5F1B, SFTPC, MSANTD2, ASRGL1, EIF5, PWP1, ELN, CLDN10, PUS3, TMX2, PVALB, SERPINA5,
IKZF1, EXOSC4, SPON1, SRSF6, MTCH2, MGP, HSPH1, MID1, GSTP1, CXCL1, MPZL2, CEP57, RHOBTB3, PTGER4, CPE, STAR, SLC25A6, PLLP, SOD3, ZFPM2, COG2, CCDC86, SERPINE2, KRT19, AEBP1,
SORL1, GPC3, RPL10, C7, MAOB, CFH, TAF1D, KAZN, SRSF7, RBP1, SLC19A1, UBE4A, FABP6, SFTPA2, CFI, GATM, NMB, MMP10, IL7R, KCNJ15, STT3A, IL1R1, GPX3, SLC26A2, FBLN1,
PPIF, RFC2, SFRP4, CD200, ADIRF, SLC2A5, NPTX2, LIMCH1, SLC27A3, KRT13, TAX1BP3, NOTCH2NLA, APOD, CHORDC1, MTMR2, DDX39A, SHQ1, SFTPB, WDR74, FMO2, SYT1, ZMIZ1, MAMLD1, ZBTB20, CYP4B1,
MECOM, FXYD1, CHRDL1, IL13RA2, FDX1, HCLS1, SH3TC1, PPP2R1B, PPP2R5E, PAK1, AUTS2, ID1, PLAAT4, ATP5MG, MAP3K5, TNFSF13, WWTR1, CD320, COL14A1, PDZD2, DNAJA1, LCP1, SRRT, SMCO4, CLU,
NUP107, MCM7, JRKL, HSD17B10, CDK2AP2, CDC25A, SRSF3, AGT, COL9A3, ELP5, RGCC, GPATCH8, PLTP, APBB2, SASH3, ID4, BCAT1, NCKAP1L, USP11, CHEK2, DLK1, APOL1, ATG101, CYCS, HSPA8,
TSPAN8, ALDH1A1, LPAR1, C1R, CCT2, WFDC2, ANK2, TCF4, CBR3, ATP2A2, CNOT4, SYNPO, SLC25A5, CIAPIN1, AKR1C1, CEBPA, SIK1, CCN5, CX3CR1, P3H2, PLA2G2A, THBS4, FAM107A, DHRS2, SNX7,
CFAP20, ZNF652, SPRR3, HS3ST1, ING3, PTGIS, ORC5, SFTPD, PEG3, SRPRA, CCNA2, CXCL6, DAB2, MID1IP1, ITM2A, USE1, SRPX2, CSRP1, DPAGT1

Down-regulated or lower (247):
ABCG2, ACTN1, ACTN4, ADAMDEC1, ADH1A, ADM, AGRN, AHNAK, AHNAK2, AHSP, AKT3, ALAS2, AMIGO2, AOC1, APOLD1, AQP9, ARF6, ARG1, ARPP19, ATP2B1, BLVRB, CA2, CA4, CALD1, CALML5,
CANT1, CCDC68, CCL13, CCNG2, CD151, CD177, CD44, CD86, CD9, CDC42, CDC42SE1, CDC50A, CDKN1A, CDSN, CEBPB, CHGA, CIRBP, CLC, CLDN3, CLDN4, CLIC4, COL11A1, COL4A2, COL4A5, CPS1,
CRABP2, CRIP1, CST6, CTSK, CTSV, CXCL14, CYB561, CYP1B1, CYP51A1, DDIT4, DDX60, DEFA4, DIPK1A, DSC1, DSC3, DSG1, DSP, DUSP5, DYNLT1, EHF, EMP3, ENO2, ENOPH1, ENTPD1, EPB42,
EPOR, ERBIN, EXT1, F5, FADS2, FAM131A, FBN2, FBXW7, FCGR2B, FCN1, FECH, FGFR3, FKBP9, FLG, FLNA, GM2A, GNAI3, GREM1, GRN, HACD3, HBD, HERC5, HERPUD1, HES1, HMG20B,
HMGCS1, HOXB6, HSD17B8, HSPA2, IARS2, IDS, IER5, IFI27, IFI44, IFI44L, IFI6, IFIT1, IFIT3, IFIT5, IGF2BP3, IGFBP1, IRF7, IRF9, ISG15, JAG1, JCHAIN, KAT2B, KDM3A, KIF1A, KLF5,
KLF6, KLK6, KRT1, KRT14, KRT16, KRT2, KRT81, LCE2B, LDOC1, LEFTY1, LGALS1, LGALS3, LGALS4, LOXL2, LRP10, LSM5, LXN, MAB21L2, MAP7D1, MARCKS, MFAP3L, MFAP5, MFHAS1, MICAL2, MLF1,
MMP11, MMP9, MPO, MS4A12, MSMO1, MT1E, MT1G, MT1H, MUC2, MXI1, MYO1D, MYO6, NCKAP1, NEO1, NFIL3, NPDC1, NPRL2, NT5E, OAS2, OAS3, OLFM4, OLFML2A, OPTN, OXTR, P4HTM,
PAQR6, PCK1, PERP, PHLDA2, PLA2G7, PLAU, PLEKHF2, PLIN3, PON2, POSTN, PPM1A, PRSS8, PSMD2, PSTPIP2, QPCT, RAB38, RAB3B, RAB40B, RBM47, REG1A, REG3A, RELB, RGS10, RIOK3, RIPK2,
RNF11, RPS17, RSAD2, S100A12, SATB2, SCARB2, SCGB2A2, SDC3, SEL1L, SELL, SH3BGRL, SLC39A6, SLC4A1, SMTN, SOX9, SPINK4, SRC, STUB1, STX1A, SYNM, THBS1, TIMM9, TMEM131, TMEM158, TMEM59,
TNFRSF17, TNFSF10, TOM1L1, TPBG, TRIM2, TRIM36, TSPAN4, TYRP1, UBE2E1, UBE2H, UBE3B, UBE3C, VEGFA, VGLL4, VIM, WDR7, ZCCHC2, ZG16, ZMAT3, ZMYM2, ZNF217, ZNF91
